Gene list: chenodeoxycholic acid-6012
Species: Homo sapiens
Database: Harmonizome dataset CMAP Signatures of Differentially Expressed Genes for Small Molecules
Set type: small molecule perturbation
Association: gene-small molecule associations by differential expression of gene following small molecule perturbation
Measurement: gene expression by microarray

Increased expression (99):
- ALDH3B1 (aldehyde dehydrogenase 3 family member B1)
- AQP3 (aquaporin 3 (Gill blood group))
- BMP8A (bone morphogenetic protein 8a)
- C19orf73 (chromosome 19 open reading frame 73)
- CA4 (carbonic anhydrase 4)
- CAMK2B (calcium/calmodulin dependent protein kinase II beta)
- CAMK4 (calcium/calmodulin dependent protein kinase IV)
- CCN6 (cellular communication network factor 6)
- CD6 (CD6 molecule)
- CDYL (chromodomain Y like)
- CEP162 (centrosomal protein 162)
- CES3 (carboxylesterase 3)
- CGA (glycoprotein hormones, alpha polypeptide)
- CHM (CHM Rab escort protein)
- CYTH1 (cytohesin 1)
- DCBLD2 (discoidin, CUB and LCCL domain containing 2)
- DOK4 (docking protein 4)
- DRD2 (dopamine receptor D2)
- EIF2S2 (eukaryotic translation initiation factor 2 subunit beta)
- ERG (ETS transcription factor ERG)
- FASTKD2 (FASTK mitochondrial RNA regulator 2)
- FGFR3 (fibroblast growth factor receptor 3)
- FN1 (fibronectin 1)
- FOXG1 (forkhead box G1)
- FUT6 (fucosyltransferase 6)
- GRAMD1C (GRAM domain containing 1C)
- HCN2 (hyperpolarization activated cyclic nucleotide gated potassium and sodium channel 2)
- HPCAL4 (hippocalcin like 4)
- HS6ST1 (heparan sulfate 6-O-sulfotransferase 1)
- IBSP (integrin binding sialoprotein)
- IFNA14 (interferon alpha 14)
- IFT25 (intraflagellar transport 25)
- IL4R (interleukin 4 receptor)
- ING4 (inhibitor of growth family member 4)
- IRF2BP1 (interferon regulatory factor 2 binding protein 1)
- IRF4 (interferon regulatory factor 4)
- KCND3 (potassium voltage-gated channel subfamily D member 3)
- KCNN2 (potassium calcium-activated channel subfamily N member 2)
- KLHL25 (kelch like family member 25)
- LEPR (leptin receptor)
- LIME1 (Lck interacting transmembrane adaptor 1)
- MEAK7 (MTOR associated protein MEAK7)
- MST1L (macrophage stimulating 1 like (pseudogene))
- MTHFR (methylenetetrahydrofolate reductase)
- MTSS2 (MTSS I-BAR domain containing 2)
- MUC6 (mucin 6, oligomeric mucus/gel-forming (gene/pseudogene))
- MYCL (MYCL proto-oncogene, bHLH transcription factor)
- MYL4 (myosin light chain 4)
- NF1 (neurofibromin 1)
- OSBP2 (oxysterol binding protein 2)
- PACC1 (proton activated chloride channel 1)
- PBXIP1 (PBX homeobox interacting protein 1)
- PCGF2 (polycomb group ring finger 2)
- PCSK6 (proprotein convertase subtilisin/kexin type 6)
- PER3 (period circadian regulator 3)
- PLCH2 (phospholipase C eta 2)
- PLEKHH3 (pleckstrin homology, MyTH4 and FERM domain containing H3)
- POU2F2 (POU class 2 homeobox 2)
- PPFIBP2 (PPFIB scaffold protein 2)
- PPP1R1A (protein phosphatase 1 regulatory inhibitor subunit 1A)
- PPP2R2B (protein phosphatase 2 regulatory subunit Bbeta)
- PPP2R3B (protein phosphatase 2 regulatory subunit B''beta)
- PPP2R5B (protein phosphatase 2 regulatory subunit B'beta)
- RAD54B (RAD54 homolog B)
- RASA3 (RAS p21 protein activator 3)
- RHOBTB2 (Rho related BTB domain containing 2)
- RIN3 (Ras and Rab interactor 3)
- RUNX1 (RUNX family transcription factor 1)
- SECTM1 (secreted and transmembrane 1)
- SFTPB (surfactant protein B)
- SH3GL3 (SH3 domain containing GRB2 like 3, endophilin A3)
- SHH (sonic hedgehog signaling molecule)
- SLC12A6 (solute carrier family 12 member 6)
- SLC24A1 (solute carrier family 24 member 1)
- SLC24A3 (solute carrier family 24 member 3)
- SMC1A (structural maintenance of chromosomes 1A)
- SOX9 (SRY-box transcription factor 9)
- SPTBN1 (spectrin beta, non-erythrocytic 1)
- SSPN (sarcospan)
- STAT6 (signal transducer and activator of transcription 6)
- STMN3 (stathmin 3)
- TACR1 (tachykinin receptor 1)
- TBC1D8 (TBC1 domain family member 8)
- TCN1 (transcobalamin 1)
- TMLHE (trimethyllysine hydroxylase, epsilon)
- TMPRSS15 (transmembrane serine protease 15)
- TRIM3 (tripartite motif containing 3)
- TSC22D2 (TSC22 domain family member 2)
- UPK3B (uroplakin 3B)
- UROD (uroporphyrinogen decarboxylase)
- USP2 (ubiquitin specific peptidase 2)
- VAMP2 (vesicle associated membrane protein 2)
- VPS13B (vacuolar protein sorting 13 homolog B)
- WLS (Wnt ligand secretion mediator)
- XPNPEP1 (X-prolyl aminopeptidase 1)
- YY2 (YY2 transcription factor)
- ZBTB48 (zinc finger and BTB domain containing 48)
- ZDHHC14 (zDHHC palmitoyltransferase 14)
- ZNF287 (zinc finger protein 287)

Decreased expression (96):
DENND4A, CFAP44, NOCT, CCZ1B, AMH, NDUFAF5, GABRA2, LIN7B, ZNF747, GUCY1B2, RIGI, ARHGDIB, TM6SF1, IL17RA, CRELD1, SPRY2, VNN2, B9D2, DDX54, RRP1, SLC2A11, FAM204A, RPAP1, SCN1B, TENT5C,
CEP97, TMC7, FRK, GPC3, GPR3, ZNF408, ZNHIT2, CHAC1, IL1RAPL2, APLP1, H4C4, ZBTB33, MRAS, POLL, CDADC1, TTBK2, JHY, RIMBP2, VLDLR, IRF6, PCDHA6, ADAM23, IFI6, ADGRG2, THNSL2,
ZSCAN31, DDX6, MANEA, PLEKHB1, SLC9A1, SLC12A5, GMPR, C6orf47, ZNF711, RCAN3, MAST3, HDAC11, MRPL52, DRD1, VCPIP1, MFAP2, DNMT3A, SLC25A21, CRIP1, DSCAM, SERGEF, ZNF350, CDK5RAP2, PMCH, CHML,
CYP2W1, H2BC15, SLC16A10, NDST2, LRRC37A2, PLAC1, CDON, CARTPT, OR7E47P, PTCD1, CXXC4, AKAP12, LRRTM2, ZNF669, MC1R, MTCP1, BAG4, GLS2, CENPO, LPAR3, SULT2B1
